Organism: Homo sapiens
Source: Harmonizome dataset CM4AI KOLF21J CRISPRi Gene Perturbation Atlas
Set type: gene perturbation
Association: gene-gene perturbation associations by differential expression of gene A following perturbation of gene B
Measurement: gene expression by RNA-seq

Increased expression (219):
SIX6 PAX6 FETUB SCNN1G CIITA PBOV1 ALPK2 OR2W3 UNC45B C11orf87 UCP1 CSH2 COX4I2 NKAPL ASB15 AKR7L SERPINA10 TMEM176B SLC35G5 SOX18 CNTNAP3 H2BC7 CXCL1 SFTPB RNF39
NCK2 HIC1 SLC22A6 EMCN MAFK ZC2HC1C C16orf54 IRX1 SP5 CPLX3 PTGER1 CACNG1 EDDM3A CX3CR1 LGI1 SHE GPRIN3 MRC1 TMPRSS3 MAGEC3 SIX3 LOC124909439 MAJIN ODAPH H2BC3
MPIG6B AJM1 TBXT NFIX DDC YIPF7 CFAP276 GLYATL1B LOC107986837 FAM90A11 OR1R1 CSNK2A2IP TEX53 FAM240A PRRT1B SPAAR RHEX FMO2 SLC1A7 ABCC11 SCRT1 NPNT ZIC4 CD79A GGT6
PCDHA1 CAPN14 ACTL10 LOC390937 IL6 OR2L2 ARMCX5-GPRASP2 SELL FAM228A OR7D2 ZG16B LTB SOAT2 RASAL3 INSRR FPR2 PYGM MUCL1 NT5DC4 INSM1 SH2D1B QRFP ANKRD61 ADGRA1 SYNE3
HSD17B13 DDX60 PXYLP1 DPH1 NOG ERICH4 ABCG8 TRIM7 AKR1B15 FAM163A CFB GOLGA6B EVPLL KISS1 IRGM CYS1 FBXO47 MAB21L1 NPBWR1 FAM135B SLC11A1 F2RL2 TDRD10 CALHM3 OLFML1
KLK7 TRAPPC1 SAMD7 IGSF10 CLPS CARD9 NUTM2A DRC1 WFDC8 POTEF RNF224 SLC17A3 SLC36A2 KCNJ15 OR56B1 PDK4 COL22A1 TRPM1 ST18 PPP1R3A FOXS1 C1orf185 SUN3 LMX1B KIF4B
CMTM2 CTAGE4 ERMN CITED1 ENDOU MYF6 KCNK7 DEFB135 ADAM18 SERPINB8 LIMS3 PRAM1 KRTAP26-1 PRR22 CER1 GPR146 TDG IZUMO4 DLK2 PTGDR LRRD1 DLK1 MGAM UPF3A ECI1
LHFPL4 B3GNT3 GALR3 NYAP1 YY1AP1 INPP5B DFFA ZNF175 BLACAT1 NEK1 ZNF695 FADS3 TAF10 RPS27 ZFPM1 KIF24 IL1RAP CCDC122 BSPRY CHTF18 FGF13 COA5 NOTCH4 SIN3B RAD51
PLEKHF1 CCDC43 PARP4 DNAL1 ZBTB18 QDPR TMED1 ACTR8 ING2 SIRT2 DOP1B CEP350 SPPL2B TCL1B CYB5R4 KCNQ2 PRMT9 UNC5A RBM3

Decreased expression (118):
- B3GALT2 (beta-1,3-galactosyltransferase 2)
- TMPRSS11F (transmembrane serine protease 11F)
- ARGFX (arginine-fifty homeobox)
- MAVS (mitochondrial antiviral signaling protein)
- SLC28A1 (solute carrier family 28 member 1)
- AQP1 (aquaporin 1 (Colton blood group))
- ERVFRD-1 (endogenous retrovirus group FRD member 1, envelope)
- ASB9 (ankyrin repeat and SOCS box containing 9)
- CYP3A4 (cytochrome P450 family 3 subfamily A member 4)
- HSPB6 (heat shock protein family B (small) member 6)
- TULP2 (TUB like protein 2)
- CASS4 (Cas scaffold protein family member 4)
- NGB (neuroglobin)
- RPA4 (replication protein A4)
- CCL27 (C-C motif chemokine ligand 27)
- OXER1 (oxoeicosanoid receptor 1)
- CHRDL2 (chordin like 2)
- TMEM217 (transmembrane protein 217)
- CCDC60 (coiled-coil domain containing 60)
- QRSL1 (glutaminyl-tRNA amidotransferase subunit QRSL1)
- NDUFB7 (NADH:ubiquinone oxidoreductase subunit B7)
- IFITM1 (interferon induced transmembrane protein 1)
- TRIB2 (tribbles pseudokinase 2)
- FGF7 (fibroblast growth factor 7)
- FAM167B (family with sequence similarity 167 member B)
- BTBD19 (BTB domain containing 19)
- GRHL3 (grainyhead like transcription factor 3)
- UPK3A (uroplakin 3A)
- WNK4 (WNK lysine deficient protein kinase 4)
- LKAAEAR1 (LKAAEAR motif containing 1)
- NLRP1 (NLR family pyrin domain containing 1)
- DYDC1 (DPY30 domain containing 1)
- SH3TC2 (SH3 domain and tetratricopeptide repeats 2)
- GPR68 (G protein-coupled receptor 68)
- ZNF764 (zinc finger protein 764)
- LOC122539214 (Zinc finger protein LOC122539214)
- RGS7 (regulator of G protein signaling 7)
- CDH22 (cadherin 22)
- MSMP (microseminoprotein, prostate associated)
- H3-3B (H3.3 histone B)
- CNR2 (cannabinoid receptor 2)
- SLC49A3 (solute carrier family 49 member 3)
- ACSS1 (acyl-CoA synthetase short chain family member 1)
- ZNF831 (zinc finger protein 831)
- EIF4E1B (eukaryotic translation initiation factor 4E family member 1B)
- TENT5D (terminal nucleotidyltransferase 5D)
- MUCL3 (mucin like 3)
- MACROH2A1 (macroH2A.1 histone)
- RPL7A (ribosomal protein L7a)
- RAD51D (RAD51 paralog D)
- TAC1 (tachykinin precursor 1)
- SLC35A4 (solute carrier family 35 member A4)
- BEST1 (bestrophin 1)
- OSTN (osteocrin)
- RAB30 (RAB30, member RAS oncogene family)
- PCDH15 (protocadherin related 15)
- NTF4 (neurotrophin 4)
- TEX11 (testis expressed 11)
- CTXN2 (cortexin 2)
- TMOD4 (tropomodulin 4)
- OCM (oncomodulin)
- ANKRD55 (ankyrin repeat domain 55)
- CHMP1B (charged multivesicular body protein 1B)
- FAN1 (FANCD2 and FANCI associated nuclease 1)
- KDM6A (lysine demethylase 6A)
- LRRC51 (leucine rich repeat containing 51)
- SPDYE18 (speedy/RINGO cell cycle regulator family member E18)
- UBE2C (ubiquitin conjugating enzyme E2 C)
- AKAP10 (A-kinase anchoring protein 10)
- CIDEB (cell death inducing DFFA like effector b)
- CNTN3 (contactin 3)
- LRRC75A (leucine rich repeat containing 75A)
- STAC3 (SH3 and cysteine rich domain 3)
- PPP1R13B (protein phosphatase 1 regulatory subunit 13B)
- APLP1 (amyloid beta precursor like protein 1)
- SNRNP48 (small nuclear ribonucleoprotein U11/U12 subunit 48)
- SCN9A (sodium voltage-gated channel alpha subunit 9)
- POM121C (POM121 transmembrane nucleoporin C)
- RNF216 (ring finger protein 216)
- DMAC2L (distal membrane arm assembly component 2 like)
- JARID2 (jumonji and AT-rich interaction domain containing 2)
- BMP2K (BMP2 inducible kinase)
- GALE (UDP-galactose-4-epimerase)
- GOLGA7 (golgin A7)
- GPHA2 (glycoprotein hormone subunit alpha 2)
- PROKR2 (prokineticin receptor 2)
- TNS1-AS1 (TNS1 antisense RNA 1)
- B3GAT3 (beta-1,3-glucuronyltransferase 3)
- LIPT2 (lipoyl(octanoyl) transferase 2)
- ALKBH2 (alkB homolog 2, alpha-ketoglutarate dependent dioxygenase)
- ELL3 (elongation factor for RNA polymerase II 3)
- MYT1L (myelin transcription factor 1 like)
- C2orf80 (chromosome 2 open reading frame 80)
- GPR34 (G protein-coupled receptor 34)
- MCOLN3 (mucolipin TRP cation channel 3)
- SENP8 (SUMO peptidase family member, NEDD8 specific)
- RMP64 (ribonuclease MRP subunit p64)
- KDM6B (lysine demethylase 6B)
- COL26A1 (collagen type XXVI alpha 1 chain)
- ARTN (artemin)
- STK10 (serine/threonine kinase 10)
- OVOL2 (ovo like zinc finger 2)
- ZNF737 (zinc finger protein 737)
- GPX2 (glutathione peroxidase 2)
- FARSB (phenylalanyl-tRNA synthetase subunit beta)
- STARD5 (StAR related lipid transfer domain containing 5)
- SPDYE3 (speedy/RINGO cell cycle regulator family member E3)
- CPXM1 (carboxypeptidase X, M14 family member 1)
- ZNF425 (zinc finger protein 425)
- CAMTA2 (calmodulin binding transcription activator 2)
- ZNF26 (zinc finger protein 26)
- ZBTB46 (zinc finger and BTB domain containing 46)
- PCNP (PEST proteolytic signal containing nuclear protein)
- EMB (embigin)
- INPPL1 (inositol polyphosphate phosphatase like 1)
- CDYL (chromodomain Y like)
- CEP83 (centrosomal protein 83)
- WDR36 (WD repeat domain 36)

Set: NPAS4
neuronal PAS domain protein 4. NXF is a member of the basic helix-loop-helix-PER (MIM 602260)-ARNT (MIM 126110)-SIM (see SIM2; MIM 600892) (bHLH-PAS) class of transcriptional regulators, which are involved in a wide range of physiologic and developmental events (Ooe et al., 2004 [PubMed 14701734]).[supplied by OMIM, Mar 2008] (NCBI Entrez Gene Database, 266743)
